Set: ABL1 knockdown 96h MCF7
Species: Homo sapiens
Database: Enrichr library L1000 Kinase and GPCR Perturbations
Set type: genes differentially expressed after knockdown, knockout, mutation or overexpression of the named gene
Resource: https://clue.io/

Up-regulated or higher (300):
AAK1, ABCA4, ACKR2, ADAM18, ADAMTS12, ADARB2, ADCY9, ADGRB3, AFDN, AGRP, AKAP5, ALDH8A1, ALX4, ANGPT4, ARFGAP3, ARHGAP28, ASB4, ASCL3, ASIC3, ASMTL-AS1, ATPAF2, ATXN3L, ATXN8OS, AVPR1A, B3GALT1,
B9D1, BAIAP2, BBS9, BIN3-IT1, BMP10, BMP15, BTBD7, C22orf31, CAMKV, CAPN11, CASS4, CC2D2B, CCDC40, CCR4, CDH9, CDK6, CDKL5, CDKN2D, CFAP74, CHAT, CHRNA4, CNTNAP3B, COL19A1, COX16, COX6C,
CPSF1, CREM, CRYBB2, CTAGE11P, CTIF, CUL9, CYLC1, CYLC2, DBP, DDX17, DIS3, DNAH17, DNAH9, DNAI2, DNAI7, DNASE1, DPH5, DRD1, DRD5, DSTYK, DTX3, DYNC2LI1, E2F2, EFCC1, EFR3B,
ELP6, ENTREP2, ENY2, EPB41, EPB41L4A, EPCIP, ERN1, ESRRB, EXO5, EXTL1, F2RL2, FAM110B, FAM234B, FBXO24, FBXW10B, FOXN3-AS2, FRS3, FSTL4, GABRB2, GABRQ, GAD2, GALNT8, GAPDH, GCM1, GDF5,
GFOD3P, GK2, GOLGA6A, GPR12, GPR135, GPR137, GPR173, GPR27, GPR4, GPR75, GRID2, GRIN2B, GRIP1, GRK4, GRM1, H2AP, HCG4B, HCN4, HEXA, HR44, IFT56, INSL6, JAK3, JHY, JMJD7,
KAT2A, KATNB1, KCNE1, KIR2DS3, KIR3DX1, KLHL11, KLHL35, KMT2D, KRT19P2, KRT35, KRTAP1-3, KRTAP9-9, LGALS13, LLPH, LMOD1, LOC100093698, LOC100131298, LOC100507164, LOC92249, LRIT1, MAML3, MAP1A, MAPKAPK5-AS1, MAU2, MC5R,
MGC2889, MIP, MMP24, MRNIP, MTERF4, MYCNOS, MYO3A, NCKIPSD, NCR1, NDST1, NDUFB6, NEK11, NHLH2, NOVA2, NOX3, NPY6RP, NR2E3, NRL, OMP, OR10C1, OR10H2, OR10J1, OR1A2, OR1E1, OR2B6,
OR2J2, OR3A1, OR51E2, OR7A10, OVOL2, P2RX6, PAX7, PCDHA6, PCDHA9, PCDHB8, PCDHGA1, PDIA2, PIN1P1, PITPNM3, PLA2G2E, PLA2R1, PLCH1, PMS2P4, POU2F3, PPBPP2, PPIA, PPIL6, PPIP5K1, PPP1R2C, PPP2R3A,
PRAMEF12, PRDM8, PRKACA, PRKN, PRMT8, PRO2964, PSKH1, PSMD9, PURG, RAB6B, RAD17, RANBP10, RASL12, RAVER2, RBM28, RBMXL2, RCVRN, RFX3, RMDN3, RNF17, RPS12, RPS14, RPS28, RRAGB, RREB1,
RS1, RSPH14, RUSC2, S1PR5, SCN10A, SCRT1, SEC14L3, SFSWAP, SH2D3C, SLC24A2, SLC8A2, SMAD5-AS1, SMG7-AS1, SPPL2B, SPTBN5, SRPX2, SRY, ST7L, ST8SIA2, TACR1, TACR3, TAS2R3, TAS2R7, TBC1D12, TBX1,
TBX5, TECTA, TEX28, TLL2, TMEM74B, TREM2, TRIM3, TRIM46, TRMT44, TRPC2, TRPC5, TSNAXIP1, TSPO2, TTC22, TTLL1, TTYH1, TUB, UBC, UBQLN3, ULK4, UNC50, URB1, USP2, USP29, USP46,
VAMP4, VPS13C, VPS53, WIZ, WNK1, WNT2B, WRNIP1, WT1-AS, ZBTB40, ZNF132, ZNF154, ZNF214, ZNF23, ZNF235, ZNF287, ZNF44, ZNF440, ZNF460, ZNF518A, ZNF549, ZNF614, ZNF696, ZNF778, ZNF780B, ZNF81

Down-regulated or lower (300):
AAGAB, AARS1, ACHE, ACOT11, ACTN3, ADAM11, ADAM20, ADAM30, ADAMTSL2, ADCY10, ADCY3, AGFG1, AGL, AKIRIN2-AS1, ALDOAP2, ALKBH1, ALOX12B, ALOXE3, ANKRD2, ASB7, ASIC2, ATAD5, ATF7, ATP1B4, AVP,
BAIAP2L2, BEST1, BMPR1A, BTNL3, BUB1, C13ORF41, C14ORF56, CACNA1S, CACNB1, CADPS, CARD10, CASQ1, CBX5, CCDC144A, CCDC71, CDC14B, CDC6, CENPO, CEP85, CHD7, CHRNA2, CLCN1, CLDN14, CLIC4, COPA,
CPLX2, CRX, CRYGC, CSNK1G1, CTPS2, CYP11B2, CYTH3, DDX23, DIO3, DLG1, DOK4, DUS4L, DUSP13B, DVL3, DZIP1, EEF1B2, EEF2, EGLN2, EPO, F2RL3, FA2H, FABP2, FAM186A, FAM66D, FBXO40,
FEZ2, FKBP15, FKBP6, FLJ11710, FOXD2, GAMT, GARNL3, GDF15, GLE1, GLI1, GLRA1, GORASP1, GPATCH4, GPR157, GPR85, GPX5, GRM8, GSTP1, GTF3C4, GUCY2C, H4C6, HABP4, HCN2, HDAC7, HGC6.3,
HIPK3, HMGB1, HNF4G, HNRNPA2B1, HPSE2, HRC, HROB, HSDL2, ID2B, IDH1, IDI2-AS1, IFNA2, IGH, IGHG1, IGLV6-57, ILF3, ILK, INSRR, INVS, ITGB5, KCNAB3, KCNC4, KDELR2, KIAA0319, KIF20B,
KIFBP, KLHL20, KPNA1, KRT33B, KRT8, KRT83, KSR1, KYAT1, LDB3, LHX5, LIM2, LIMD1, LINS1, LOC646934, LOC80054, LPAR2, LRRFIP2, LY6G6D, MAG, MAGEB3, MASP1, MAST2, MBTPS2, MCM4, METAP1,
MIER2, MINAR1, MKRN2, MOBP, MON2, MT4, MTFR1, MYH6, MYH7B, MYL10, MYL3, MYLK3, MYO7B, MYOD1, NAV2, NCBP1, NEU2, NOD2, NPAT, NPHP1, NR2F6, NR5A2, NRAP, NRF1, NTSR1,
NUMB, NUP188, NUP205, NUP214, NUP85, NUP88, OSBP, PAQR5, PBOV1, PCDH11X, PCDHB1, PCDHGB5, PEX1, PMCH, PMCHL1, POLG, POLQ, PPEF2, PPP1R26, PPP1R3A, PRDM1, PRKCA, PRSS23, PSD, PSMB1,
PSMC4, PTAFR, PTMA, PTPN11, PTPRJ, PXN, PYCR1, PYGO1, RABL6, RAD23B, RAD51B, RAP2B, RBBP9, RBM17, RBP3, REM1, RFC5, RIF1, RIN1, RNF8, RNMT, RNPEPL1, RPAIN, RPS25, RPS7,
SCARA3, SCN4A, SELPLG, SEMA6A, SEMA6C, SLC22A6, SLC25A6, SLC2A4, SLC35B1, SLC39A9, SLC44A1, SLC5A12, SLC5A6, SLC66A1, SLC9A5, SLF2, SMIM2, SORT1, SOS2, SOSTDC1, SPAG4, SQSTM1, SREBF2, SRPK1, SRSF1,
STAM2, STAMBPL1, STK25, STRN, SYNJ2, TADA2A, TAFAZZIN, TBC1D2, TBC1D22B, TBX4, TCL6, TEDAR, TFAP4, TGFBR1, TIMELESS, TLX1, TMC7, TRAF2, TRBC2, TRDN, TRIM15, TRIM32, TRMO, TRPC1, TUBAL3,
TUBB, UBE2D1, UCP3, ULBP1, USP49, USP53, UTP18, VPS51, VPS54, VSX1, WAS, WASHC5, WDR62, WNT8B, YIPF4, YJU2, ZBP1, ZIC4, ZNF142, ZNF197, ZNF273, ZNF592, ZNF646, ZNHIT1, ZWILCH
